Gene set: NAF1 MCF-7 knockdown GSE66158
Species: Homo sapiens
Database: Enrichr library RNA-Seq Disease Gene and Drug Signatures from GEO
Study: GSE66158
Set type: genes differentially expressed between conditions of a GEO RNA-seq study
Resource: http://www.ncbi.nlm.nih.gov/geo/

Up-regulated or higher (496):
ABCA12 ABCA2 ABCC11 ABCC3 ACADVL ACLY ACO2 ACSF2 ADAM15 ADCY6 ADGRL1 ADRM1 AGRN AHCY AHCYL1 AHNAK AKR1C2 ALCAM ALDH3B2 ALDOA AP000769 AP1B1 AP2A1 AP2B1 APLP2
APP APRT ARCN1 AREG ARF1 ARFGAP1 ARFGEF3 ARHGDIA ARHGEF2 ASMTL ASNS ASS1 ATG16L2 ATIC ATN1 ATP1A1 ATP5F1B ATP5MC2 ATP6AP1 ATP6V0C BAG6 BAZ2A BCAM BCKDK BLVRA
BLVRB BMP7 BNIP3 BRWD3 BSG BTF3 CACNA1H CACNB3 CALM3 CALR CANT1 CAPN15 CAPZB CBL CCNI CCT4 CD276 CD44 CD99 CDC37 CDC42SE1 CDKN1A CELSR1 CERCAM CHCHD2
CHPF CKAP5 CLDN3 CLGN CLIC1 CLSTN2 CLTC CMBL CNOT12 COPA COPB2 COPG1 COX6C COX8A CPE CRABP2 CREB3L2 CS CSDE1 CTSB CYB561 CYB5R3 CYP1B1 CYP4F22 DAZAP1
DBN1 DBNDD1 DCTN2 DDIT4 DHCR24 DHRS2 DNAJC10 DNAJC5 DNM2 DST DUSP4 DUSP5 DVL3 DYNC1H1 ECI1 ECI2 ECPAS EEF1A1 EEF1A2 EEF1B2 EEF1D EEF1G EEF2 EEIG1 EEIG2
EIF3C EIF3D ELAPOR1 ENO1 EPHB4 EPN1 EPN3 ERGIC1 ESRP1 ETNK2 FASN FAU FGFR4 FKBP10 FKBP8 FKBP9 FLYWCH1 FN1 FNBP4 FOXP4 FTH1 G6PD GAA GABBR1 GAK
GALNT6 GAPDH GDF15 GDI1 GFPT1 GH1 GHR GLO1 GLUD1 GM2A GMPS GNB1 GNB2 GNL1 GOLGA2 GOLM1 GPI GPR160 GPT2 GPX4 GRAMD1A GRINA GSE1 GSN GYG1
H1-0 H1-10 HDLBP HELZ HERC2P2 HIP1R HLA-A HLA-C HLA-E HLTF HMG20B HMGA1 HSP90B1 HSPA1B HSPA5 HSPA8 HSPB1 HTT HUWE1 HYOU1 IARS1 ID2 IDH2 IGFBP2 IGFBP4
IL20 ILRUN INPPL1 IRX3 ISOC1 ISYNA1 ITPR3 JUP KDELR1 KDELR2 KDM1A KDM5B KDM6B KIAA0040 KIF12 KLF10 KMT2A KRT19 LAMB2 LAMC1 LDHA LENG8 LETMD1 LITAF LMAN1
LMNA LONP2 LRBA LRIG1 LY6E MAGED1 MAN2B1 MAP2K2 MAP4 MAP7 MAP7D1 MARK4 MCCC2 MDH2 ME1 MGAT4B MGP MIF MKNK2 MORC4 MPST MT-CO3 MT-ND2 MT-ND4 MTA1
MTDH MTSS2 MYADM MYC MYH14 MZT2B NAB2 NACA NBL1 NCOA3 NCOR2 NDRG1 NEBL NECTIN2 NEMP1 NFE2L1 NHERF1 NHERF2 NHSL3 NIBAN1 NIBAN2 NIPSNAP1 NME2 NME4 NOMO2
NOTCH2 NOTCH3 NPDC1 NQO1 NSMF NUCB2 NUPR1 OSGIN1 P4HB PACSIN3 PAK4 PCK2 PDIA3 PDIA4 PDXDC1 PFKP PFN1 PGAP6 PGK1 PHB2 PIEZO1 PIK3R2 PIM3 PKD1 PLEC
PLXNA3 PLXNB2 PPDPF PPIB PPL PPP2R1A PPP2R2A PRDX1 PRKAR2B PRKDC PRR11 PRRC2A PRRC2B PRRC2C PSMA7 PTDSS1 PTGES2 PTPRF PYCR1 QPRT QSOX1 RAB3D RABAC1 RACK1 RAD23A
RAP1GAP RCN1 RHOA RHOC RNF114 RP11-572P18 RPL10A RPL11 RPL12 RPL13 RPL13A RPL14 RPL17 RPL18 RPL18A RPL19 RPL21 RPL23A RPL23AP42 RPL24 RPL26 RPL27 RPL27A RPL28 RPL29
RPL3 RPL31 RPL32 RPL35 RPL35A RPL36 RPL36A RPL37 RPL37A RPL38 RPL39 RPL4 RPL41 RPL6 RPL7A RPL8 RPL9P8 RPLP0 RPLP1 RPLP2 RPN1 RPS10 RPS11 RPS12 RPS13
RPS15 RPS15A RPS16 RPS17 RPS18 RPS19 RPS2 RPS21 RPS24 RPS25 RPS27 RPS27A RPS28 RPS2P5 RPS3 RPS3A RPS5 RPS6 RPS7 RPS8 RPSA RRBP1 RTN3 RTN4 S100A10
SAPCD2 SCARB1 SCD SCRIB SCYL1 SEC13 SEC24D SEC63 SETD3 SEZ6L2 SFXN3 SHMT2 SLC12A7 SLC25A1 SLC25A3 SLC25A39 SLC25A6 SLC29A1 SLC39A7 SLC3A2 SLC4A2 SLC4A7 SLC75A1 SLC7A11 SLC7A5
SMARCA4 SMARCD2 SMTN SND1 SNHG32 SNRNP200 SPDEF SPINT2 SREBF2 SRRM2 SSR2 SSR3 SSR4 STC1 STIP1 SUN1 SUN2 SURF4 SYAP1 SYCP2 SYNGAP1 SYNGR2 SYTL1 TALDO1 TBC1D16
TCAF1 TCEA1 TCEA3 TFF1 THOC2 TKT TLE5 TMED2 TMED3 TMED9 TMEM132A TMEM259 TMSB10 TNK2 TNS2 TOMM20 TPR TRAF3IP2 TRAP1 TSKU TUBB4B TUBB6 TUFM TXNIP TXNRD1
UAP1 UBA52 UBE2S UBL3 UBQLN1 UBR4 UBR5 UNC5B UQCRC2 USO1 VARS1 VAT1 VDAC1 VDAC2 WSB1 WSB2 YBX3 YIPF2 ZKSCAN1 ZMYM3 ZNF598

Down-regulated or lower (497):
ABCC5, ABHD2, AC240274, ACTB, ACTG1, ACTN4, ADAR, ADCY1, ADI1, ADNP, AGR2, AHSA1, AMD1, AMFR, ANKRD50, ANXA2, ANXA6, AP2M1, APBB2, APEX1, APPBP2, AR, ARF3, ARMCX1, ARPC4,
ARPC5, ARPP19, ATF5, ATOSA, ATP1B1, ATP2B1, ATP6AP2, ATP6V0E1, ATP6V1C1, ATP8B2, ATP9A, ATXN7L3B, AZIN1, B3GALNT1, BAG3, BAMBI, BCAS2, BCAS3, BCL2L1, BCLAF1, BLTP2, BMI1, BOD1, BRD2, BRIP1,
BRK1, BUB3, BZW1, C1orf21, C6orf89, CACNG4, CALM1, CALM2, CAND1, CBX3, CCND1, CCT3, CCT5, CD164, CD24, CD47, CD63, CD9, CDC50A, CDC50B, CDH1, CDK4, CDK5RAP3, CELSR2, CENPB,
CEP15, CERS2, CFL1, CGGBP1, CHMP1B, CHURC1, CIRBP, CISD2, CLCN7, CLIC4, CLN3, CLU, CNBP, COL12A1, COL3A1, CPNE3, CREBBP, CSNK2A1, CTBP2, CTCF, CTDSP2, CTNND1, CTSA, CTSD, CXCL12,
DAG1, DAZAP2, DDX17, DDX23, DDX39B, DDX3X, DDX5, DDX6, DEK, DHFR, DHX15, DHX40, DHX9, DKC1, DKK1, DNAJA1, DNAJC8, DRAM1, DSTN, DYNLL2, ECE1, EFCAB14, EID1, EIF1AX, EIF3A,
EIF4A1, EIF4A2, EIF4EBP2, EIF4G2, EIF5, ELOVL2, ELP2, EMP2, ENSA, ERBB3, ERH, ESR1, ESRP2, EVL, EWSR1, FAM120A, FAXDC2, FBL, FEN1, FHL1, FKBP1A, FLNB, FOXO3, FSTL5, FTL,
FUNDC2, FUS, FUT8, FXYD3, G3BP1, GALNT1, GASK1B, GATA3, GFRA1, GLA, GLUL, GMFB, GNS, GPRC5A, GREB1, GRN, GSTM3, GTF2A1, GTF2I, GTF2IP4, H2AZ1, H2AZ2, H3-3A, H3-3B, HACD2,
HACD3, HDGF, HEATR6, HIF1A, HMGB1, HMGB2, HMGB3, HMGN1, HMGN2, HNRNPA0, HNRNPA1, HNRNPA2B1, HNRNPA3, HNRNPAB, HNRNPC, HNRNPDL, HNRNPF, HNRNPH2, HNRNPK, HNRNPL, HNRNPM, HNRNPR, HNRNPU, HP1BP3, HSBP1,
HSP90AA1, HSP90AB1, HSPB8, HTATSF1, IDS, IGF1R, IGFBP5, IGSF1, IL13RA1, IL6ST, ILF3, INPP4B, IRAK1, IRS1, ITGB1, ITM2B, JAK1, KIF13A, KRR1, KRT18, KRT8, KRT80, KTN1, LAMP1, LAMTOR1,
LAPTM4A, LARGE1, LDOC1, LGALS3, LTBP1, M6PR, MAL2, MAN1A1, MAP3K1, MARCKSL1, MAT1A, MAT2A, MATR3, MAVS, MCL1, MCM2, MCM3, MCM4, MCM6, MCM7, MED13L, MORF4L2, MRFAP1, MRFAP1L1, MSI2,
MT-ATP6, MT-ATP8, MT-CO2, MT-CYB, MT-ND1, MT-ND3, MT-ND4L, MT-ND5, MT-ND6, MTATP6P1, MTHFD1, MTRNR2L12, MTRNR2L8, MYL12A, MYL12B, MYL6, MYO1B, MYO5A, MYO5C, MYOF, NAALADL2, NADSYN1, NBN, NBPF1, NCOA4,
NMD3, NNT, NOL11, NOLC1, NONO, NOP56, NPC2, NPM1, NPNT, NPY1R, NR2F2, NRAS, NRCAM, NRIP1, NT5C2, NUCKS1, NUCLEOLIN, NUDT21, NUDT4, OGA, PABPC1, PABPN1, PAIP1, PARD6B, PATJ,
PCBP2, PCF11, PCMTD2, PCNA, PDCD4, PDCD6IP, PDPR, PDZK1, PERP, PFN2, PGR, PGRMC1, PIK3R1, PIK3R3, PKIB, PKM, PLCB1, PLOD2, PMEPA1, PNRC2, POLE3, PPIA, PPM1D, PPM1H, PPM1K,
PPP3CA, PPT1, PREX1, PRLR, PRMT6, PRPF8, PRSS23, PTMA, PTMS, PTP4A1, PTP4A2, PTPRK, RAB30, RAB31, RAB5B, RAD51C, RALGAPA2, RAN, RBBP4, RBL2, RBM3, RBM39, RBM8A, RBMX, REEP5,
RHOBTB3, RIMOC1, RPL22, RPL7, RPS6KB1, RPS9, RUNX1, SAP18, SCIN, SDC4, SEMA3C, SERF2, SERINC3, SERPINA3, SET, SF3B1, SF3B3, SFXN2, SGCG, SH3BGRL, SIAH2, SIGLEC15, SIPA1L1, SKP1, SLC19A2,
SLC25A24, SLC25A5, SLC38A1, SLC38A2, SLC39A6, SLC39A8, SLC44A1, SLC6A14, SLC7A1, SLC7A2, SLITRK6, SMAD3, SMARCA5, SMARCE1, SMC1A, SMIM14, SNRNP70, SNRPB, SNRPE, SNX5, SPATS2L, SPIN1, SPOPL, SPPL2A, SPTSSB,
SRP14, SRP9, SRSF1, SRSF2, SRSF3, SRSF5, SRSF6, SRSF7, ST13, STAG1, STC2, STMN1, SUB1, SULF1, SULF2, SUMO3, SUPT16H, SUPT4H1, SUSD3, SYNCRIP, SYTL2, SYTL4, SYTL5, TAF15, TAF7,
TANC2, TARDBP, TBC1D9, TCEAL4, TET2, THOC7, TIMELESS, TMBIM6, TMED8, TMEM150C, TMEM164, TMEM64, TMPO, TMSB4X, TOB1, TOP2B, TP53, TPBG, TPM1, TPM4, TPT1, TRA2B, TRIB3, TRIM37, TRIM44,
TRIQK, TRPM7, TSC22D3, TSN, TSPAN13, TTC39A, TUBA1A, TUBA1C, TUBB, TWF1, UBB, UBC, UBE2V1, UBP1, UBTF, UGDH, UGT2B15, UHMK1, USP1, USP22, VAV3, VEZF1, VMP1, WASHC2A, WASHC5,
WDR6, WWP1, XBP1, XPOT, XRCC5, XRN2, YTHDC1, YWHAB, YWHAZ, ZBTB1, ZBTB35, ZBTB40, ZFP36L1, ZHX2, ZKSCAN8, ZMAT2, ZMYM2, ZMYND11, ZNF217, ZNF24, ZNF664, ZNG1E
